Organism: Homo sapiens
Source: Enrichr library LINCS L1000 Chem Pert
Set type: genes differentially expressed after treatment with a drug or compound
Resource: https://clue.io/

Up-regulated or higher (59):
- CALU (calumenin)
- APBB2 (amyloid beta precursor protein binding family B member 2)
- SNCA (synuclein alpha)
- TMEM230 (transmembrane protein 230)
- BHLHE40 (basic helix-loop-helix family member e40)
- FERMT2 (FERM domain containing kindlin 2)
- CCL25 (C-C motif chemokine ligand 25)
- ABHD6 (abhydrolase domain containing 6, acylglycerol lipase)
- CDHR1 (cadherin related family member 1)
- ADAMTS7 (ADAM metallopeptidase with thrombospondin type 1 motif 7)
- FBXL12 (F-box and leucine rich repeat protein 12)
- ADH5 (alcohol dehydrogenase 5 (class III), chi polypeptide)
- MAPKBP1 (mitogen-activated protein kinase binding protein 1)
- PROS1 (protein S)
- ENDOU (endonuclease, poly(U) specific)
- ADRA2B (adrenoceptor alpha 2B)
- ADRA2A (adrenoceptor alpha 2A)
- GJD2 (gap junction protein delta 2)
- SPAG7 (sperm associated antigen 7)
- FAM13B (family with sequence similarity 13 member B)
- UBQLN2 (ubiquilin 2)
- HLA-DRA (major histocompatibility complex, class II, DR alpha)
- ASRGL1 (asparaginase and isoaspartyl peptidase 1)
- GRID2 (glutamate ionotropic receptor delta type subunit 2)
- COL10A1 (collagen type X alpha 1 chain)
- CPD (carboxypeptidase D)
- DNAJB4 (DnaJ heat shock protein family (Hsp40) member B4)
- PTK2B (protein tyrosine kinase 2 beta)
- ABCA1 (ATP binding cassette subfamily A member 1)
- SYNGR3 (synaptogyrin 3)
- UBE2C (ubiquitin conjugating enzyme E2 C)
- WFDC8 (WAP four-disulfide core domain 8)
- NPAT (nuclear protein, coactivator of histone transcription)
- C2CD5 (C2 calcium dependent domain containing 5)
- DPYSL4 (dihydropyrimidinase like 4)
- ARID5B (AT-rich interaction domain 5B)
- HSD17B11 (hydroxysteroid 17-beta dehydrogenase 11)
- DCAF11 (DDB1 and CUL4 associated factor 11)
- FBXO9 (F-box protein 9)
- CAPG (capping actin protein, gelsolin like)
- CEP76 (centrosomal protein 76)
- USP14 (ubiquitin specific peptidase 14)
- ITGB2 (integrin subunit beta 2)
- KIF15 (kinesin family member 15)
- TRIM13 (tripartite motif containing 13)
- ADAMTS8 (ADAM metallopeptidase with thrombospondin type 1 motif 8)
- ZNF148 (zinc finger protein 148)
- RPAP1 (RNA polymerase II associated protein 1)
- PLCE1 (phospholipase C epsilon 1)
- APMAP (adipocyte plasma membrane associated protein)
- ASMTL (acetylserotonin O-methyltransferase like)
- APOE (apolipoprotein E)
- PAX4 (paired box 4)
- PPP2R5D (protein phosphatase 2 regulatory subunit B'delta)
- ERLIN1 (ER lipid raft associated 1)
- ASB4 (ankyrin repeat and SOCS box containing 4)
- RPS6KB1 (ribosomal protein S6 kinase B1)
- CHKB (choline kinase beta)
- CYP2W1 (cytochrome P450 family 2 subfamily W member 1)

Down-regulated or lower (87):
ABHD2 ADAM8 ADGRE3 ALDOA ALOX12 AMD1 AMH ANKRD2 ANO10 APAF1 APBB2 APPBP2 AQP3 ARHGAP26 ARL1 ARMC8 ASNS ATP8B4 BCAR3 BCL6 BRD3 C2CD2 CADM4 CAPN9 CCL8
CD47 CD86 CDC16 CDH18 CDKL5 CENPA CIAPIN1 CMA1 CNIH1 CNOT4 COL4A6 COL5A1 COX5B CTNNA1 CYP1A1 CYP2C9 DBN1 DCAKD DLX4 DNAJC1 DSN1 DUSP4 EED EID1 EML3
FERMT2 FGF2 FLJ11292 FOLH1 FXYD3 GABRG2 GAS7 GMIP GNAS GNB3 GPATCH3 GPLD1 GPX7 GRK3 GUCY1A2 H2AC6 HNRNPC IKBKE IL1B JMJD6 KIFBP LAMA3 MAPKAPK5 NENF OXCT1
PSME2 PTPRC RAB31 RETREG2 RSRP1 SACK1E STAT5B TFDP1 TGFBR2 TIMM17B TRMO TUBB6

Gene list: CPC006 MCF7 24H-pf 750-80.0
